Gene set: LJP009 HCC515 24H-KIN001-220-3.33
Species: Homo sapiens
Database: Enrichr library LINCS L1000 Chem Pert
Set type: genes differentially expressed after treatment with a drug or compound
Resource: https://clue.io/

Up-regulated or higher (40):
FBN2, XYLT1, MYH11, DKK1, KYNU, PLAC8, RPS11, ASCL1, NAP1L3, CTSC, IFI27, CYP1B1, KCNJ16, MTA1, PHGDH, SPINK2, TPM1, CDC20, NAV2, HMGCS2, BPIFA1, TLR4, NTRK2, PALLD, RAB4A,
KCNMA1, FHL1, PDLIM7, CCL21, CRABP1, MEF2C, SERPINA3, ABAT, MYCN, PTTG1, JADE2, GAL, NQO1, KIF14, SFRP1

Down-regulated or lower (38):
CDKN1C, SCARB1, LGALS3, ALOX5, DHCR24, PON2, PAIP1, LYZ, CD55, AQP3, GPNMB, CETN2, PUF60, XPNPEP1, IGFBP2, FCER1G, DPP4, PLAAT3, ATP1B1, CCL2, RRAD, ARL4C, LOC100505650, IGFBP5, ENPP2,
CEACAM6, KCNK3, ADIRF, HLA-DQA1, COL6A2, HBB, CYP4B1, BHLHE41, HILPDA, SLC5A3, SSBP2, KLK10, SPON1
